AB-92-GP61_1uM
Homo sapiens, Harmonizome dataset NIBR DRUG-seq U2OS MoA Box Gene Expression Profiles

Dose=1uM, JTE-607 free base (Novartis, 9938545)

Link: https://pubchem.ncbi.nlm.nih.gov/compound/9938545
Set type: drug perturbation
Association: gene-drug perturbation associations by differential expression of gene following drug perturbation
Measurement: gene expression by RNA-seq

Increased expression (74):
- MT1E (metallothionein 1E)
- TMSB10 (thymosin beta 10)
- RPS2 (ribosomal protein S2)
- ATF4 (activating transcription factor 4)
- EIF1 (eukaryotic translation initiation factor 1)
- RPL4 (ribosomal protein L4)
- MT2A (metallothionein 2A)
- CDPF1 (cysteine rich DPF motif domain containing 1)
- TMA7 (translation machinery associated 7 homolog)
- SELENOW (selenoprotein W)
- DHRS2 (dehydrogenase/reductase 2)
- FTH1 (ferritin heavy chain 1)
- YBX3 (Y-box binding protein 3)
- PPIA (peptidylprolyl isomerase A)
- ITM2C (integral membrane protein 2C)
- SLC25A39 (solute carrier family 25 member 39)
- TLE5 (TLE family member 5, transcriptional modulator)
- MAFF (MAF bZIP transcription factor F)
- IER2 (immediate early response 2)
- SERF2 (small EDRK-rich factor 2)
- PEBP1 (phosphatidylethanolamine binding protein 1)
- MYL12A (myosin light chain 12A)
- IRGM (immunity related GTPase M)
- TAGLN2 (transgelin 2)
- SLC25A21 (solute carrier family 25 member 21)
- RPL29 (ribosomal protein L29)
- KRT80 (keratin 80)
- RAB5IF (RAB5 interacting factor)
- TUBB6 (tubulin beta 6 class V)
- CSRP1 (cysteine and glycine rich protein 1)
- FTL (ferritin light chain)
- POTEF (POTE ankyrin domain family member F)
- B4GALT2 (beta-1,4-galactosyltransferase 2)
- PPP1R14B (protein phosphatase 1 regulatory inhibitor subunit 14B)
- MYEOV (myeloma overexpressed)
- ETV7 (ETS variant transcription factor 7)
- HPCAL1 (hippocalcin like 1)
- FOXM1 (forkhead box M1)
- AGPAT1 (1-acylglycerol-3-phosphate O-acyltransferase 1)
- NOP2 (NOP2 nucleolar protein)
- LASP1 (LIM and SH3 protein 1)
- RPSA (ribosomal protein SA)
- MAP2K3 (mitogen-activated protein kinase kinase 3)
- AEN (apoptosis enhancing nuclease)
- BCL2L1 (BCL2 like 1)
- RNF10 (ring finger protein 10)
- ETV4 (ETS variant transcription factor 4)
- NUTF2 (nuclear transport factor 2)
- TXNRD2 (thioredoxin reductase 2)
- OCIAD2 (OCIA domain containing 2)
- PHLDA2 (pleckstrin homology like domain family A member 2)
- DGUOK (deoxyguanosine kinase)
- SH3BGRL3 (SH3 domain binding glutamate rich protein like 3)
- CDC42EP1 (CDC42 effector protein 1)
- KDELR2 (KDEL endoplasmic reticulum protein retention receptor 2)
- RPL26 (ribosomal protein L26)
- SH2D4B (SH2 domain containing 4B)
- UBE2L3 (ubiquitin conjugating enzyme E2 L3)
- RALY (RALY heterogeneous nuclear ribonucleoprotein)
- TYMS (thymidylate synthetase)
- ITGB5 (integrin subunit beta 5)
- CMTM7 (CKLF like MARVEL transmembrane domain containing 7)
- NKIRAS2 (NFKB inhibitor interacting Ras like 2)
- SNAPC1 (small nuclear RNA activating complex polypeptide 1)
- GPR176 (G protein-coupled receptor 176)
- IER3 (immediate early response 3)
- MAZ (MYC associated zinc finger protein)
- PPIF (peptidylprolyl isomerase F)
- SMAGP (small cell adhesion glycoprotein)
- NME2 (NME/NM23 nucleoside diphosphate kinase 2)
- CCNQ (cyclin Q)
- RRAD (RRAD, Ras related glycolysis inhibitor and calcium channel regulator)
- MED27 (mediator complex subunit 27)
- UBE2S (ubiquitin conjugating enzyme E2 S)

Decreased expression (162):
POLR2L, RNASEH2C, VPS28, PDXK, CENPM, LAMTOR4, NDUFAF8, PHPT1, FIS1, TFDP1, RPL18, NDUFA11, CISD3, MICOS13, FES, CCDC142, MAGED1, MYL6, NAA38, SF3B5, GAMT, ANAPC11, DBNL, SCAND1, UFM1,
SLC33A2, TMEM256, RPS5, ASL, ZNRD2, C12orf57, CHMP6, RPS28, LGALS1, A1BG, CCND2, FUOM, CRYAB, THOC6, C19orf33, UQCR11, SCD, MRPL12, PMM1, C5orf46, SNX8, ATP5MC1, CCDC167, METRN, RUVBL2,
PNKP, KRT10, TCP11L1, INTS11, COX8A, RPS3, ZNF90, NT5C, CIRBP, ECI1, UBB, RABAC1, NDUFB10, MRPL57, GSDMD, PTGES2, CCS, SERPINE1, DNPH1, C19orf81, TIMM10, MRPL30, NDUFA3, PIKFYVE, KRT17,
LSM7, CD151, OST4, ATOX1, DEF8, BOLA2B, PTOV1, SNRPA, MTG1, NDUFA13, WDR18, MVP, TRAPPC1, MRPL14, VPS51, COMMD4, DMAC1, C1orf122, IDH3B, LARP6, HNRNPDL, HIRIP3, EIF3C, TNNI3, KRT81,
GADD45B, TSTD1, DPM3, GINS2, DDX41, FAM50A, SDF2L1, DENR, RBP1, ROMO1, B9D1, TNNT2, LAMP1, PLCXD1, BOP1, KDM5B, UQCC3, GSN, HSD17B4, NME3, UXT, CCDC85B, UBXN1, CCT7, DDTL,
PGP, NDUFS5, MEA1, POLR2E, RPS16, MSI2, MED25, CST3, C6orf15, METTL26, OLFML3, PGRMC2, MXD4, BIRC2, NDUFB8, CSNK1E, ACAP1, IDH2, ANXA2, TBL3, RCOR3, RPS27, FAHD2A, DHPS, NUDT8,
DMAC2L, FXYD6-FXYD2, NPC2, STRN, EEF1D, ASAH1, CNFN, UCP2, ZDHHC24, RAD9A, LRPAP1, TMEM238
